Organism: Homo sapiens
Source: Enrichr library LINCS L1000 Chem Pert
Set type: genes differentially expressed after treatment with a drug or compound
Resource: https://clue.io/

Up-regulated or higher (50):
ACOX2, AIM2, ALDOC, ALOX5AP, ANXA1, AOC1, APOC1, BNIP3L, C1QA, C1QB, CASP1, CD55, CNN1, CRYBG1, CSTA, CTSS, CYBB, DCN, FEZ1, FOS, GAS6, GNG11, HLA-DPA1, HLA-DPB1, HLA-DQA1,
HLA-DQB1, HOXB6, IGL, IKBKB, KYNU, LAMB3, LGALS8, LSM5, MFAP5, MGLL, MKNK1, MT1E, MT1F, NDRG1, PERP, PLAC8, RARRES2, RNASET2, SELENOP, SGK1, SPATA20, SULT1A1, TSKU, VNN1, XIST

Down-regulated or lower (41):
PKIA, ACTN1, GINS2, GNAS, NETO2, NT5DC2, PCSK1, PCNA, KRT7, FHL1, ZFP36L2, FGFR2, HMGB1, UBE2C, LBR, NET1, DUSP3, DKK1, FGF13, KIF20A, CYP1B1, LY6E, EIF5A, LAPTM4B, TSPYL5,
IGFBP5, LTF, P4HB, GTF3A, IGFBP4, TACC3, USP13, CCNF, HHEX, AQP3, PITX1, AURKA, CLEC11A, ATP1B1, RFC2, IGHD

Gene set: LJP006 MCF7 24H-WZ-4-145-1.11
